Organism: Homo sapiens
Source: Enrichr library HDSigDB Human 2021
Set type: gene signatures collected for Huntington's disease research
Resource: https://www.hdinhd.org/

Genes (49):
ABHD1, ACOT6, ACSL1, ACSL4, ASL, ATN1, CDCA3, CIDEA, CIRBP, CSF2RA, GGACT, GNG4, IL13RA2, KLK1, KRTAP4-1, KRTAP4-11, KRTAP4-3, KRTAP4-5, MAP1LC3A, MARCKS, MARK2, MARK4, METTL21A, NDN, PCBD1,
PCSK1N, PITPNC1, PNCK, PSORS1C2, RAB24, REM2, RIMKLB, SERPINA1, SERPINA3, SFMBT2, SLC29A4, SORD, SPOCK1, SPR, SSR1, SYP, TAL1, TFCP2, TMEM59, TPBG, TWF1, WFDC12, ZFHX3, ZFHX4

Gene list: Genes Up-Regulated In Expression In Forebrain Of 11 Wk SCA1 Spinocerebellar Ataxia 1 Mice GSE2867
Study: GSE2867
